Set: Metabolite Alters Behavior Reconstitution GSE153201 1
Species: Mus musculus
Database: Enrichr library RNAseq Automatic GEO Signatures Mouse
Study: GSE153201
Set type: genes differentially expressed between conditions of a GEO RNA-seq study

Up-regulated or higher (250):
Pla2g7, Fmn1, Pvr, Mfsd12, Icam1, H2-Q5, Pgs1, Cfb, Irf1, Creld2, Cebpb, Hs6st1, Csf2rb, Cbx7, Lrp1, Evl, Apobr, Kdm6b, Oasl2, Hlx, Gbp2, Psd, Gpr35, Tmem259, Dapk3,
Rnf126, Podnl1, Tnf, Slc13a3, Myo1e, Myo1c, Tesk1, Nfkbib, Spint1, Myof, Tgm1, Map1s, Gbp6, Hmg20b, Rnf19b, Ctsz, Hmcn2, Plxna1, Helz2, H2-Eb2, Adgre4, Agrn, Stra6l, Junb, Tnfaip3, Sh3bp4,
Ccdc102a, Gm8221, Ccdc86, Cltb, Sf3a2, Nrp2, Ano8, Jun, Scaf1, Aars1, Nod2, Tapbp, Fpr1, Gm43110, Fpr2, Nectin2, Ptpn1, Ssbp4, Gpc4, Oas3, Pirb, Niban2, Mov10, Spi1, Map3k8,
Csf2ra, Zc3h12d, Nfkb2, Taf9, Cd38, Ppard, Bcl3, Gas2l1, Il20rb, Obscn, Prag1, Acvrl1, Plbd1, Ly6i, Hcls1, Oas2, Cp, Cacnb3, Cd40, Tgfb1, Ccl5, Zc3h12a, Erdr1x, Lad1, Zbtb7b,
Rhbdf2, Tssk6, Hp, Clk3, Sirpa, Rps6ka4, Pim1, Tmem120b, Dhrsx, Ogfr, Tapbpl, Rara, Trim62, Csf2rb2, Rsph3a, Tgfbi, Apol9b, Gadd45b, Gm11953, Scarf1, Smpdl3b, Dhx58, Nphp4, Cntnap1, Sema6d,
Marco, Gbp5, Oas1g, Pias4, Nlrc5, Relb, Gbx2, Tfe3, Socs3, Ppp1r15a, Cdh5, Gm10291, Stk40, Tnip1, Sbno2, Rnf213, Ppp2r5b, Plekhh3, Tle5, Cadm3, AIM1, Pik3ap1, Pld2, Ralgds, Oasl1,
Nfkbie, Ikbke, Ccdc124, Pik3r6, Arl5c, Zmiz2, Saa3, H2-Q7, Il12b, Jmjd6, Arhgef10l, Cd274, Sema6b, Aldh1l2, Pik3r5, Ptpn6, Gm7367, Clcn7, Il18bp, Mmp2, Nlrp3, Hck, Irf2bpl, Rab3il1, Adam9,
H2-Q6, Atf5, Ctsa, Mmp14, Ifi30, Maf, Irf7, Rtl5, Htr7, Gadd45g, Pofut2, Leng9, Siglece, Kif1c, Atp11a, Rusc2, Zbp1, Tmem132a, Pilra, Dazap1, Il4ra, Olfm1, Themis2, Lgals3bp, Hnrnpa0,
Gpatch3, Susd2, N4bp1, Trpm4, Dock6, Fscn1, Irf5, Gngt2, Pik3cd, Sdc3, Col16a1, Rnd1, Adar, Csf1r, Tagap, Gm12185, F10, Parp14, Abi3, Jak3, Ptms, Ubc, Vnn3, Fosl1, Mark4,
Gm4841, Gpr84, Rasgrp1, Kdr, Tnfaip2, Il2rg, Fcgr1, Slamf8, Chi3l1, Soat2, Kcnc3, Efhd2, Gm15931, Nab2, Mvp, H2-Q4, CAAA01147332.1, Nfkbia, Ppp1r13l, Gpr4, Trp53i11, Edf1, Isg20, Itga5

Down-regulated or lower (250):
1700012B09Rik, 9030619P08Rik, Abcd2, Abhd17b, Actr6, Adgrl4, Agps, Aldh6a1, Amd1, Ankrd46, Aplnr, Aqp1, Aqp11, Arb2a, Arhgap15, Arl11, Arl4a, Art4, Asnsd1, Ate1, Atpaf1, B4galt6, Bivm, Bphl, Bpifc,
Btnl9, C1d, Ca1, Camp, Ccdc117, Cd163, Cd209a, Cd247, Cd24a, Cd34, Cd63, Cep19, Cep20, Ces1d, Cfap418, Chil3, Clec12a, Clec4a2, Cnot6l, Cnot8, Cpa3, Crot, Csgalnact2, Csrp3, Scp2,
Cyp39a1, Dach1, Diras2, Dmac2l, Dnajc12, Dntt, Dstn, Echs1, Enpp5, Entpd5, Hlf, Ermp1, Esr1, Extl2, Fam107b, Far2, Fbp1, Fcer1a, Fcgr3, Fmo5, Fundc2, Garnl3, Gcsam, Gemin4, Glmn,
Gm10182, Gm11263, Gm13340, Gm13456, Gm13461, Gm13680, Gm14434, Gm14494, Gm15428, Gm15483, Gm2011, Gm20656, GM28048, Gm5070, Gm5869, Gm6206, Gm7964, Gm8623, Gm9670, Gm9797, Gpr160, Gpr34, Gulp1, H3f3c, Hacd4,
Harbi1, Hmgn2, Hnmt, Hpgd, Hsd11b1, Il22ra2, Ipp, Kbtbd3, Kcnh7, Kcnq3, Kctd12b, Kctd14, Klf1, Klhl24, Lekr1, Lin7c, Lta4h, Mcpt8, Mctp1, Mei4, Mgst1, Mgst2, Mims2, Mios, Mmgt2,
Mmut, Mpp7, Mpv17l, Mrgpra2b, Ms4a3, Msh2, Mterf2, Mzt1, Ncoa4, Ndrg3, Nebl, Neto2, Ngp, Nkg7, Nnt, Npffr1, Nr1d2, Ormdl1, Pabir2, Paip2, Paip2b, Pcbd1, Pcmtd1, Pcmtd2, Pdp1,
Peli2, Perp, Pigh, Polr3k, Pon3, Prkar2b, Prkra, Psma8, Ptgr1, Ptgs1, Rab3gap1, Rad1, Rag1, Rag2, Rcbtb2, Rfc4, Rflnb, Rgs18, Rhobtb3, Rhou, Rida, Rmdn1, Rmnd5a, Rnf138, Rnf144a,
Rnf144b, Rpl15-ps3, Rpl17-ps10, Rpl17-ps8, Rpl7-ps9, Rps12-ps10, Rps13-ps4, Rps6-ps3, Rpsa-ps10, Rragb, S100a8, Scrn3, Sdc2, Sdhaf4, Selenop, Serpinb1a, Serpini1, Sh2d1b1, Shroom2, Slc16a7, Slc18a2, Slc28a2, Slc38a6, Slc40a1, Slc9a9,
Sptssa, Srek1ip1, Srgn, Srl, Stum, Stxbp6, Sult1a1, Sv2b, Svip, Tasp1, Tbc1d15, Tcp11l2, Tm6sf1, Tmem216, Tmem218, Tmem230, Tmem254, Tmsb15b2, Tmt1a, Tmtc4, Tmx4, Tnfaip8, Tnfrsf13b, Tpk1, Tpt1-ps6,
Trim23, Trpa1, Tsc22d3, Tspan2, Ube2g1, Vdac3-ps1, Vkorc1l1, Wdr31, Xkrx, Zfand4, Zfp24, Zfp322a, Zfp422, Zfp58, Zfp60, Zfp667, Zfp706, Zfp709, Zfp87, Zfp874a, Zfp953, Zfp987, Zfp989, Zfx, Znrf2
